Gene set: RNF41
Organism: Homo sapiens
Source: Harmonizome dataset CM4AI KOLF21J CRISPRi Gene Perturbation Atlas
Set type: gene perturbation
Association: gene-gene perturbation associations by differential expression of gene A following perturbation of gene B
Measurement: gene expression by RNA-seq
ring finger protein 41, E3 ubiquitin protein ligase. This gene encodes an E3 ubiquitin ligase. The encoded protein plays a role in type 1 cytokine receptor signaling by controlling the balance between JAK2-associated cytokine receptor degradation and ectodomain shedding. Alternative splicing results in multiple transcript variants. [provided by RefSeq, Jun 2011] (NCBI Entrez Gene Database, 10193)

Increased expression (184):
DUOXA1 CD180 FGF6 DDX53 BOLA2 STAP1 GAD2 MYL4 OR2D3 KLLN CLEC14A BLNK BMP5 MPO NAA11 GDF7 ACE2 TPH1 DYNAP TMEM191B SLX1A HNF1A TAS2R43 GCSAML MROH2A
ICAM2 HNF1B TSSK1B R3HDML CD3E GALP HOXB7 HBZ LONRF3 RNF113B GDF10 NXPE1 FOXA1 TRIM10 SCGB3A1 NPPB RAB44 SLC26A1 SLC6A4 NAPSA ZACN SBK3 USH1G SOX18 HORMAD1
PCDHGB3 NEUROG3 OCSTAMP CD69 CELA1 CAPN8 CDKN2C OR2AJ1 TDRD9 RSPO3 SULT1A4 APOA2 FOXI2 DAPP1 TCF23 LIPJ ANKRD2 GOLGA8R CTSW PRH2 IP6K3 H2BW1 PLA2G12B FGB RTL9
ZC3H11D PRDM9 KIAA1210 EIF2S3B SEC14L3 ISL1 CCDC179 DAW1 SLC38A3 SPMIP7 DRC5 TTC24 CPNE8-AS1 CIBAR2 REG1A CFAP107 TYR LY6G6D LRRC25 TRIM7 TEX55 CD28 PSG2 CCDC185 GBP3
MRGPRE MAGEA2B ZNF366 SLC25A52 GBA3 ZNF679 ECM1 MAPK11 CSF3R HTR3D CROCC2 NUTM2A SLC7A4 ADGRF5 COL22A1 AQP1 ANKRD1 MRLN HBG2 MKRN3 UGT2B15 CYP1A1 NOX1 CLRN2 OR9A4
RETNLB AQP6 C16orf90 GRK7 LCT SPIC TEX19 CPSF2 RRM2 HYAL3 KIF5C SUPT3H GLRA3 TTC39C TCEAL2 FAM133A RAB30 MYO1B LTV1 PROS1 SPMAP2L SNAI2 FAM240C PPP1R13B HMGCS1
MYH7B STRC PAX6 MAGIX ZYX PHLDA2 SLC66A1 GMCL1 SERPINB6 TRMU INO80C BIN3 HSPG2 SHCBP1 MCHR1 DEPP1 SPIN2A GGA1 NOC2L TRO EXT1 INPP5B SETD7 H4C3 ITPRID2
LYPD6 TOMM40 IER2 SSTR1 SLC7A10 C9orf40 TMCO4 TOMM7 ZNF90

Decreased expression (76):
- SEPTIN12 (septin 12)
- TRPM2 (transient receptor potential cation channel subfamily M member 2)
- CCNB3 (cyclin B3)
- PGM5 (phosphoglucomutase 5)
- B3GNT8 (UDP-GlcNAc:betaGal beta-1,3-N-acetylglucosaminyltransferase 8)
- CD68 (CD68 molecule)
- CA2 (carbonic anhydrase 2)
- SH2D6 (SH2 domain containing 6)
- ZEB2 (zinc finger E-box binding homeobox 2)
- NXPH3 (neurexophilin 3)
- INHBC (inhibin subunit beta C)
- RNF17 (ring finger protein 17)
- PTGDR2 (prostaglandin D2 receptor 2)
- CLIP4 (CAP-Gly domain containing linker protein family member 4)
- TIMD4 (T cell immunoglobulin and mucin domain containing 4)
- LTF (lactotransferrin)
- GLYATL1B (glycine-N-acyltransferase like 1B)
- POM121L2 (POM121 transmembrane nucleoporin like 2)
- EFCAB9 (EF-hand calcium binding domain 9)
- CBX8 (chromobox 8)
- RASA4 (RAS p21 protein activator 4)
- PLLP (plasmolipin)
- NAT1 (N-acetyltransferase 1)
- TEX12 (testis expressed 12)
- FBXL22 (F-box and leucine rich repeat protein 22)
- CTSF (cathepsin F)
- BHLHA15 (basic helix-loop-helix family member a15)
- CDH17 (cadherin 17)
- KCNA2 (potassium voltage-gated channel subfamily A member 2)
- VSTM2B (V-set and transmembrane domain containing 2B)
- SPATA32 (spermatogenesis associated 32)
- VN1R1 (vomeronasal 1 receptor 1)
- ZNF764 (zinc finger protein 764)
- SCML2 (Scm polycomb group protein like 2)
- KCNAB1 (potassium voltage-gated channel subfamily A regulatory beta subunit 1)
- TRIM56 (tripartite motif containing 56)
- ATL1 (atlastin GTPase 1)
- RNF41 (ring finger protein 41)
- TRIM68 (tripartite motif containing 68)
- INMT (indolethylamine N-methyltransferase)
- PIGB (phosphatidylinositol glycan anchor biosynthesis class B)
- PEX16 (peroxisomal biogenesis factor 16)
- SAMD14 (sterile alpha motif domain containing 14)
- SH2D2A (SH2 domain containing 2A)
- TUBA8 (tubulin alpha 8)
- ANKRD36B (ankyrin repeat domain 36B)
- AGBL1 (AGBL carboxypeptidase 1)
- SLCO2A1 (solute carrier organic anion transporter family member 2A1)
- HSPA9 (heat shock protein family A (Hsp70) member 9)
- CNIH2 (cornichon family AMPA receptor auxiliary protein 2)
- UGT8 (UDP glycosyltransferase 8)
- DHX57 (DExH-box helicase 57)
- SLC19A3 (solute carrier family 19 member 3)
- RPH3AL (rabphilin 3A like (without C2 domains))
- ATRN (attractin)
- GPR171 (G protein-coupled receptor 171)
- FOXP1 (forkhead box P1)
- SLC2A9 (solute carrier family 2 member 9)
- UBIAD1 (UbiA prenyltransferase domain containing 1)
- HMMR (hyaluronan mediated motility receptor)
- ECH1 (enoyl-CoA hydratase 1)
- TMLHE (trimethyllysine hydroxylase, epsilon)
- ILF2 (interleukin enhancer binding factor 2)
- IFT52 (intraflagellar transport 52)
- MAP3K7 (mitogen-activated protein kinase kinase kinase 7)
- TRIM69 (tripartite motif containing 69)
- TIFA (TRAF interacting protein with forkhead associated domain)
- CARS2 (cysteinyl-tRNA synthetase 2, mitochondrial)
- MRPL49 (mitochondrial ribosomal protein L49)
- EML1 (EMAP like 1)
- NRL (neural retina leucine zipper)
- FCGBP (Fc gamma binding protein)
- HACE1 (HECT domain and ankyrin repeat containing E3 ubiquitin protein ligase 1)
- DNAH11 (dynein axonemal heavy chain 11)
- UAP1 (UDP-N-acetylglucosamine pyrophosphorylase 1)
- UXS1 (UDP-glucuronate decarboxylase 1)
